Organism: Homo sapiens
Source: Harmonizome dataset NIBR DRUG-seq U2OS MoA Box Gene Expression Profiles
Set type: drug perturbation
Association: gene-drug perturbation associations by differential expression of gene following drug perturbation
Measurement: gene expression by RNA-seq

Increased expression (11):
TIMM8B, SF3B6, RRP7A, RPL23, FAM151B, TNNT1, PPDPF, ALDH7A1, PRRX2, SERP1, GPX1

Decreased expression (3):
- ESPL1 (extra spindle pole bodies like 1, separase)
- SAT2 (spermidine/spermine N1-acetyltransferase family member 2)
- GSPT1 (G1 to S phase transition 1)

Set: AA-75-JH89_0.1uM
Dose=0.1uM, BAY-598 R-isomer (Novartis, 125407509)
Link: https://pubchem.ncbi.nlm.nih.gov/compound/125407509
